Organism: Homo sapiens
Source: Harmonizome dataset LINCS L1000 CMAP CRISPR Knockout Consensus Signatures
Set type: gene perturbation
Association: gene-gene associations by differential expression of gene A following perturbation of gene B
Measurement: gene expression by L1000 assay

Increased expression (250):
AMDHD2 CASP10 NELL2 TFF1 OLFM4 PRUNE2 NQO2 REG1A FOXM1 FASN ZDHHC6 ENO2 COL1A2 TSPAN8 REG1B MMP3 DLK1 CCNF BIRC5 POSTN PNKP CCNB1 STEAP1 DEFA5 SLC2A4RG
CPVL DES CXCL14 CBR3 TRMT5 DEGS1 CNPY3 TUBB2A MYBL2 PDZK1IP1 RAMP1 CXCL1 MMP1 LCN2 IGFBP1 PDLIM3 TIMM22 PCSK1N FCGBP DEFA6 ALDH1A2 ECI2 ZDHHC4 ZBTB18 TBC1D16
REG3A TIMP4 PLK1 TROAP SYNM PLA2G2A EPHB2 SERPINB6 PCSK1 AGR2 H1-10 ELOVL6 FLOT1 AGPAT1 RNASEH2A ZNF580 COL6A2 TRIB2 CDCA3 SRPX LIG1 CDCA4 DLGAP5 POLD2 RPS4Y1
HERC5 NTS FLOT2 RNF144A SLC25A1 VPS45 PIMREG RAPSN SLC5A6 PLGRKT TECR RPS6KC1 GAS1 CD320 MAZ ANP32E PCGF2 RUVBL1 PLN RERE DEK COPS7A GALNT11 CHN2 VARS1
NELFE YKT6 HMGN2 PRKCA PLAT SF3A2 NDUFA9 PSIP1 CNN1 COL3A1 HMGB2 RNASE1 NKX3-1 MGAM ASPN CDC25B HAMP BNIP3 IL18RAP CXCL3 ARID1A KIF1B SPAG5 TTC38 CADPS2
INTS1 AURKB WDTC1 MCUR1 HOXB6 TCFL5 TEAD4 NKX2-2 SLC6A8 PIN1 PKM CENPB PRRC2A BPHL CCNB2 HACL2 AARS1 FKBP9 TBCD BAG6 SLC38A10 SLC25A11 RGS5 TRIM28 MTA1
FANCA VPS51 KIF20A HMGA1 EMP3 CXCL6 DXO SRM SIGIRR PNMA8A CMTR1 CSGALNACT1 CDKN2C SPINK4 KIF4A PPP3CB HADHA JUND MGP PAFAH1B3 TRIP13 TSPAN4 PRKDC POLE MRPL2
TNFRSF1B ENTPD6 TACC3 GTSE1 CDC42BPB PCYT2 MUC2 CD2 KHSRP OLFM1 ATP5F1D STON1 LTBP2 MCM6 PKN1 MRPS10 CKAP4 SMC1A JADE2 PMF1 THAP7 TENT5C TAPBP CYP1B1 SMTN
NUDCD3 ACE2 MCUB EIF4EBP1 CDC45 RBM14 TMEM214 CNNM3 UBR4 SAMSN1 DGKZ DCXR NSL1 STXBP2 CLCA1 LIN28A DDX39A SLC37A4 LGALS1 IFI35 UBE2S SERPINF1 CXCL5 ZSCAN18 MTG1
EHMT2 CAD BRCA1 KHK NPTXR MAP2K2 HSD17B8 BUB3 RAD51 ICMT MRPS2 CDKN1B PGLS CYFIP2 SMARCD2 PMP22 NPLOC4 BIN1 TMEM222 CIB2 MLEC VEGFB CHD1L ASRGL1 RNASE6

Decreased expression (249):
CA2, DNAJA3, S100A2, TACSTD2, PEG10, RGCC, CYP4B1, KRT5, MT1E, ID3, KRT14, NEAT1, MYO1B, DHRS2, HSPA1A, SGK1, ADIRF, CD40, EIF2S3, CADM1, CRK, CD59, IL18, KRT15, STC2,
RAB1A, TPD52L1, CCNG2, MIR22HG, GUSBP3, KRT13, ID1, FDX1, GPRC5A, KRT17, TNS3, ANXA1, SLPI, TIMP3, CXCL13, FOLR1, TRAM1, MCL1, NPIPB3, HACD3, RAB11FIP1, XIC, AREG, ITGA6, RND3,
ADM, ATP6V1C1, CSTA, IFI27, SYNGR3, MRPL18, CXCL10, PPL, CD55, OPN3, KRT23, SCARB2, CLU, ADAM10, DEFB1, RAB9A, SIK1, GAPDH, CPM, CNN3, MOB4, CCN2, PSAP, CA12, TASOR2,
EMP1, TSC22D1, SLC30A1, EIF5, MPZL2, GRAMD2B, CASP2, CCNA2, MT1X, SLC31A2, FN1, PERP, EFHD1, UBE2H, WSB1, CYB5A, CYP27B1, BTG3, SOX4, ZBED2, PRDX1, TRIM22, CKS2, KLF6, H2BC5,
LITAF, ASAP1, THSD7A, MT1G, ZMAT3, MYOF, CHI3L1, CLDND1, PMAIP1, CDKN1A, SPRR1B, KRT6A, RFTN1, S100A8, SPTBN1, SLC16A1, EGR1, BTG1, KLF5, NMD3, EIF5A, ABAT, PAX5, PHACTR2, B3GNT2,
MKNK2, FXYD3, DUSP5, MS4A1, CHIT1, BCAR3, HMOX1, SERPINB2, SERPINB5, PPP4R3A, RGS13, PRSS23, SWAP70, FABP4, DOCK9, ATF3, EZR, MMP9, SPRR3, CD52, ZNF277, TBC1D9, IL6ST, VAMP8, FOXO1,
RPS6KA3, EXOC5, IRAG2, MECOM, MT1HL1, BLNK, COQ10B, C4BPA, BAZ1A, GNAI1, GDE1, MYC, HSPE1, TSPAN31, POLR2K, MRPS28, GLTP, GPM6B, ITPR1, GADD45A, PTP4A1, SLC38A1, MT1H, PAWR, ORM1,
FOSB, CRABP2, PPP1R3C, FHL2, PSCA, SIRT3, CAV2, TGFBR2, FGG, SCEL, DUSP1, CSRP2, SNAPC1, MCM2, GADD45B, ANXA2P2, EHD3, DKK1, GLUD2, F2RL1, EIF2AK3, ARMCX3, ABHD17B, MAP1LC3B, MARCHF7,
DKK3, TMEM50B, HSPD1, TSC22D2, KRT7, TMEM243, LAMTOR3, CHORDC1, GPR87, SPTSSA, HPGD, CTSH, GLUL, ZNF195, RABGGTB, CTTN, ELF1, CHMP1B, DAZAP2, LRRFIP1, CXCL9, REL, SGCE, FABP5, TNFRSF12A,
SOD2, PPP1R15A, UFM1, MAN2A1, HSD17B6, WEE1, KRT6B, DNAJA1, DLG1, UQCR11, DRAM1, ATP6V1G1, CHMP5, TAF1D, RC3H2, NFKBIA, TFPI2, SCPEP1, FTH1, CDC50A, WASL, APLP2, HPS5, CLCA4

Gene set: UCK2
uridine-cytidine kinase 2. This gene encodes a pyrimidine ribonucleoside kinase. The encoded protein (EC 2.7.1.48) catalyzes phosphorylation of uridine and cytidine to uridine monophosphate (UMP) and cytidine monophosphate (CMP), respectively.[provided by RefSeq, Oct 2010] (NCBI Entrez Gene Database, 7371)
Link: https://ncbi.nlm.nih.gov/gene/7371
